# Smarca4 KO mouse GSE46129 sample 3095

Organism: Mus musculus
Source: Enrichr library Gene Perturbations from GEO
Set type: genes differentially expressed after knockdown, knockout, mutation or overexpression of the named gene
Resource: http://www.ncbi.nlm.nih.gov/geo/

Up-regulated or higher (185):
1810065E05Rik, 4933402N03Rik, Acad12, Acot13, Acot3, Acot5, Acta1, Ada, Adk, Agtpbp1, Aldoa, Ank2, Ankrd22, Anxa13, Anxa9, Aph1b, Arhgap32, Arsa, B3gnt7, Batf2, Bbln, Bbof1, BC048546, Blvrb, Bok,
Btn1a1, C78339, Ca13, Ccdc190, Ccng1, Cd55, Celsr3, Cerk, Chchd10, Cib2, Cidec, Cilk1, Cldn23, Clp1, Cmtm8, Csrp2, Cstdc4, Cyp4a12a, Cyp4b1, Cyp4f13, Daglb, Dclk3, Dctn1, Deup1, Disp1,
Dnajb3, Dok4, Emc9, Eno1, Enpp1, Entpd5, Eqtn, Fabp6, Fam162a, Fam3d, Fbxo32, Fkbp8, Fut2, Gamt, Gbgt1, Gdpd1, Gmfg, Gpr151, Gsta1, Gsta2, Gsta4, Gstm4, Gtf3a, Guca2a, Gypa,
Hapln4, Hcn2, Hmgcs2, Hnf4a, Hsd11b2, Ifi27, Ifit2, Ifit3, Ift172, Il11ra1, Il18, Il33, Irf7, Kremen2, Lgals6, Lgmn, Lhfpl2, Liat1, Lipa, Lpcat4, Mpst, Mrc1, Msrb1, Myo1d, Nenf,
Neu1, Nkain1, Nostrin, Nr1h4, Or4a79, Paox, Papss2, Pdx1, Phlda1, Plekha8, Plekhh2, Pnliprp2, Pold4, Ppfia3, Ppme1, Prdx5, Prdx6, Prkaa2, Psca, Ptpn7, Pxmp4, Rab31, Rbm43, Rdh5, Rdm1,
Reg3g, Retsat, Rhob, Ripk3, Rnf186, Rras, Rtl6, Rxfp3, S100a1, S100a10, S100a13, Samd9l, Sash3, Sbds, Sdcbp2, Selenbp1, Selenow, Slc16a9, Slc19a3, Slc1a1, Slc25a12, Slc25a20, Slc25a28, Slc26a2, Slc2a6,
Slc50a1, Slc51b, Slc6a13, Snta1, Sprr1a, Spry3, Sqor, Svbp, Tamalin, Tbc1d15, Tcea2, Thnsl2, Tifa, Tlcd1, Tlcd2, Tle5, Tm4sf20, Tmem253, Tmem254, Tppp3, Trex1, Tst, Ttc16, Uba7, Uchl4,
Ufsp1, Unc13d, Upk3a, Upk3b, Vps28, Vps36, Vstm2l, Zan, Zc3h12d, Zmat5

Down-regulated or lower (415):
H2-Ab1 Xpnpep2 Nherf4 Smarca4 Fen1 Igf2r Usp2 Cebpb Aqp3 Ccnd1 Krt24 Ears2 Dio1 Slc12a2 Tmem64 Rnf208 Ergic1 Sephs1 Steap2 Cd276 Rasef Adra2a Zcchc14 Mocs1 Kif2c
Tns4 Ctrl Nxt2 Fmo4 Krt7 Bmp3 Des Fam107b Pmp22 D030056L22Rik Fam111a Sorl1 Reep3 Rnase1 Sh3bgrl Cyp2b23 Pja1 Ptprd Rragd Gm5409 Akap19 Gstm2 Per3 Parva Itln1
Synb Rdh7 Fam151a Adh1 Ccl25 6430411K18Rik Foxn3 Mcm2 Tra2a Iars2 H6pd Irag1 Cat Iqgap3 Zfp704 Cmpk2 Siva1 Cdca7 Defa1 Susd2 Hid1 1600014C10Rik Slc28a1 Rnf123 Poln
Bcl11a Alox5ap Pank3 Ces1f Cd9 H2aj Aspg Slc15a1 Thumpd1 Muc4 Sqle Tmem68 Pclaf Gdpd3 Hr Exoc3l4 Timmdc1 Cela2a Chpt1 Sf3b3 Atad5 Fam169b Zfp160 Numa1 Map3k14
C1qtnf12 Tmod3 Mgst1 Sptlc1 Rbp7 Ly6m Gsdmc2 Top2a Ikbkb Emp2 Bora Treh Agpat4 Lbr Slc41a2 Slc6a6 Ly6g6c Scin Myh11 Chuk Srsf7 Calm2 Pkp1 Eef2k Cenpa
Sbk1 Dnase1 Syne4 B3galt5 Hpd Or6c66 Adh4 Fut4 Fhl1 Pycr3 Rfx2 Eno3 St6galnac2 Defa4 Nt5e Stard5 Acot7 Hes1 Pcyt2 Itlnb Man2a1 Pif1 Cuedc2 Cldn4 B4galnt4
Reg3a Cyp2d26 Cpa1 Snora65 As3mt Appl1 Spns3 Il15 Tmem131l Kdsr Hykk Apoc3 Mcoln2 Atf4 Gstm1 Cyp2c55 Or6c68 Cyp4v3 St3gal4 Gm5796 Slc2a2 Ciita Sccpdh Fbxo21 Map7d3
Tfdp1 Rpl29 Uap1 Cd47 F11r Ifitm3 Lmcd1 Fbxl3 Psen2 Try5 Gss Cps1 Rhbdf1 Arfgef3 Large1 Nup85 Capn13 Dll1 Fndc10 Lamb3 Ces2g Mertk Amn Podn Try4
Cyp2c65 Arhgef39 Unc93a Garem1 Hps3 Vsig10 Abcb6 Dusp7 Ipo5 Aacs Clstn1 Tomm22 Card10 Fxyd3 Gfod1 Fgfbp1 Aqp1 Aplp1 Bhlhe40 H2-Aa Calhm5 Chtf18 Urah Sp5 Stk39
Ttyh3 Slco2b1 Sap30 Acss1 Ctdspl Igsf9 Cyp2b10 Vmn1r21 Tmem43 Fam234b Vps33b Xkr9 Klk1b4 Mgat4b Tap1 Ero1b Sack1a Map7 Try10 Igtp Ccl9 Naip7 Sun1 Reg1 Hdac11
Abhd3 Cops8 Rtn4rl1 Cotl1 Nap1l2 Pnlip Papss1 Sdad1 Tbc1d2b Ccdc73 H2az1 Incenp Mreg Myo7a Atp6v0e2 Tiam1 Hcls1 Pfkm Rnf145 Ces2e Mxra7 Art2b Ky Kif22 Nrarp
Sp4 Eif2s3y Dhcr24 Degs1 Smpd1 Fads1 Lrp4 Akr1b8 Cd81 Rap1gap2 Oat Acy1 Prokr1 Tsku Acot11 Cela3b Hirip3 Prc1 Defa29 Polr1g Eif4e3 Klk1b27 Ncaph Lrat Atf5
Erfe Spsb1 Maco1 Mcm10 Rfng Hmgn5 Jaml Clic6 Srpra N4bp2l1 Chaf1a Snrpd1 Ccdc80 Gde1 Btg1 Pbk H2-DMb1 Alcam Nup93 Ankrd12 Gjb3 Slc22a1 Plch2 AY761184 Fcer1g
Rassf4 Casp6 Arpp19 Kalrn Cyp3a11 Prmt1 Rad54b Vwa5a Serpind1 Sema5a Ivns1abp Prdx4 Dapk2 Naip5 Mme Rorc Ccl6 Gbp2b Tmem97 Slc25a33 Mad2l1 Prxl2b Plgrkt Ifi27l2b Mapkbp1
Hspg2 Olfm4 Birc5 Plpp1 Rell1 Mab21l4 Slc5a11 Pdzk1 Mgat3 Pros1 Slc25a45 Bex3 Ugt2b36 Slc35a3 Defa5 Cbx2 Trim38 Repin1 Cpne2 Tmem185b Prelp Gdpd5 Slc5a4b Orai1 Ifitm2
Serinc3 Cyp3a25 Ces1d Pcsk9 Adh7 Baiap2l2 H2-Eb1 Aqp4 Ccnd2 Tmem86a Cyp27a1 Insc Gadd45g Angptl4 Slc7a8 Apbb2 Idh1 Gm11992 Slc1a3 Cish Ttc39c Klk1 Lamp2 Fam20a Slc5a4a
Cyb5r3 Cdc42ep2 Smad9 Acaa1b Trim72 Adora2b Bmp8a Sephs2 Nat8 Sdc4 H2ax Ly6a Slc6a9 Rev1 Espn

Study: GSE46129
